Genes Down-Regulated In HD Markers In Human Motor Cortex (HG-U133B) E-AFMX-6
Homo sapiens, Enrichr library HDSigDB Human 2021

Study: E-AFMX-6
Set type: gene signatures collected for Huntington's disease research
Resource: https://www.hdinhd.org/

Genes (150):
SCAMP1 RAB6C GRSF1 PICALM PRP4K PCDHGA3 PEDS1 PSEN1 PREPL RAP2A ATP6V1C1 TMEM14B SCD VDAC1 ABHD6 PCDHGA11 RTCA PCDHGA12 SPOCK3 TIMM23 TTC3 MFSD6 GAS7 VAMP3 CCT2
GLRB GREM1 ZBTB18 DUSP3 ATP2B2 CPD NUDT4 DPY19L1 MAPK8IP1 SLC8A1 RAB6B TRIM23 G3BP2 TIMM23B RAB1A ARPC4 TIMM17A YWHAE PEDS1-UBE2V1 KCNK1 CPLX2 ATRNL1 PCDH7 MAPK1 ACTB
ACLY RGS4 TMEFF1 GAD1 CAMKK2 MBNL2 JPH3 KCNAB2 HSPA8 CDK14 LAPTM4B TUBA1B PCDHGA10 MSANTD3-TMEFF1 LGALS8 PRUNE2 NRXN1 YIPF5 MAP1B GABRB3 GABRA5 SCARB2 FOXP1 GDAP1 SCN2B
GUCY1B1 SNAP25 PAK1 TM9SF4 PGK1 TPD52 TMEM14EP DLG1 SORT1 GDE1 NDRG3 IDH3A GNB1 B3GALNT1 TMEM14DP PRPS1 IGFBP2 MAP2 NSG1 GRIN2A CITED2 PLCL2 ITPR1 RAB6D MOG
SLC39A6 COPA GLS RAP2B CYP26B1 RNF14 HSD11B1 DNM1L SYNJ1 VAMP1 PAFAH1B1 HACD3 SRPK2 HMGCS1 UQCRC2 INPP4A ARHGDIA NUDT21 KCNAB1 MAP2K4 SPOCK2 RAB6A IDS NAPG NNT
BCAP29 RASGRF1 CYP51A1 RAB5A PPM1E RSRP1 FGF12 GNB5 MAG NREP SYT1 PRKAR1A PCDHGA6 CYRIA TMEM14C CLCN4 CDR1 STMN3 SYN2 EXOC5 PCSK1 TM6SF1 PCDHGA5 FHL1 ATP6V1A
